# METFORMIN

Organism: Homo sapiens
Source: PTMsigDB
Category: sites that change under a treatment, curated by PhosphoSitePlus

Proteins with sites that go up (3):
- ACACA (acetyl-CoA carboxylase alpha): S80 up; PMID 15371448, 17123942, 20489196, 23612973
- PRKAA1 (protein kinase AMP-activated catalytic subunit alpha 1): T183 up; PMID 17082196, 17567959, 17123942, 19414597, 24252946
- PRKAA2 (protein kinase AMP-activated catalytic subunit alpha 2): T172 up; PMID 15371448, 17567959, 21228273, 23612973

Proteins with sites that go down (1):
- MAPK14 (mitogen-activated protein kinase 14): T180 down; Y182 down; PMID 17123942, 24252946
